Organism: Homo sapiens
Source: Enrichr library HDSigDB Human 2021
Set type: gene signatures collected for Huntington's disease research
Resource: https://www.hdinhd.org/

Genes (89):
RTP4 PRXL2C PPP6R3 RNPEP XPO4 GUF1 SFMBT2 NFE2L3 CBX4 ETNK1 IRF9 ZC2HC1A MRI1 TM2D2 ELOVL2 CREBZF USP18 H2AC4 RHPN2P1 COL4A5 ZNF729 NCOR1 BRCA1 H2AC8 ONECUT2
ZNF91 ZIC3 PEX6 CIDEA SCN9A ZNF426 ATAD2B IFIT3 ARMCX5-GPRASP2 XAF1 TJP2 TCERG1 ROCK1 ZNF880 IRF7 USP41P PAX6 GPRASP2 ZNF600 MARCKS ZNF107 NMI RHPN2 ZNF592 STAT1
ABCA1 MTREX SIN3B POLR2A ARHGEF7 OASL2P ARMC8 ZNF493 COL9A3 RUFY3 COL3A1 ZNF274 CHDH USP48 MEIS1 ADAMTS18 ANGPT1 ZNF99 HABP4 RGS13 COL1A2 MTRR KIF13A ZNF208 S100B
IL6ST RBIS VIM CEP170 SLC45A3 ABCA8 APOD SAMD14 BAG2 PARP12 LCMT2 RBM28 CNTN6 TMPRSS5

Gene list: Genes Up-Regulated In Expression In Cerebrum Of 18 Wk R6/1 HD Mice GSE3621
Study: GSE3621
